FLI1 KD HUMAN GSE27524 CREEDSID GENE 1611 UP
Homo sapiens, ChEA3 benchmark signatures

Content: genes that go up after a single transcription factor is knocked out, knocked down or overexpressed (GEO study)

Genes (297):
RGS20, CCNG2, P4HA2, ARMCX1, SUPT3H, TTLL1, ADD3, ITPR1, COL6A3, H1-0, SYK, TLE1, UBE2H, LARP6, GUCY1A2, HS1BP3, FERMT2, NQO1, TGFBR3, GDF15, UNC5C, CREB3L1, KIFAP3, CHAC1, TMEM187,
CA12, ATP2B1, IL7R, PLAU, DZIP3, SYT11, ARHGEF17, TFPI, APH1B, TRIL, FBN1, DDIT3, KCNMB4, ORAI3, DNAJC15, MAP3K7CL, SAT1, SPARCL1, ARHGAP29, SLAMF1, IFT70A, PHF21A, PAX6, TACC2, THSD7A,
MT2A, MFAP4, RFX3, JUP, NES, PIR, CALD1, SOSTDC1, PNRC1, RAB8B, MTUS1, DKK1, IFIT1, ITGA4, PPP1R3C, IFI44L, DNAH7, IL10RB, TMEM45A, MCTP1, TIMP4, DDX60, ADGRL2, PITX2, POSTN,
DAAM2, CXCL14, ITGA6, SH3BP5, IGFBP3, NUPR1, PLAT, SMAD3, H2BC21, SLC2A3, GMPPA, ARHGAP44, FDFT1, SERPINE1, SOX9, TDO2, ANKRD13C-DT, SSBP2, TLE4, PCK2, BMP5, KLHL24, AFDN-DT, NR3C1, GAP43,
DDIT4, RAB33A, TRIB3, ZNF423, PLD1, HMGCL, SIGLEC15, MEIS2, IGFBP5, RFTN1, PDLIM1, PI15, TMEM14A, LGR4, STON1, OLFML2A, PRSS23, CHST2, ADA, LAMA5, S100A4, CYP1B1, WBP1L, PLAC1, TMEM100,
STK17B, CLIP3, DPYD, ZBTB38, HMOX1, IQGAP2, COL5A2, DIAPH3, CUL7, TRO, ABHD4, NID2, PIP4K2A, FRMD4A, RPS6KA2, SREBF1, PIGV, SPOCK1, INSIG1, S100A10, NEFM, FOXC1, ZFHX4, ANKRA2, PKIA,
EHD3, BEND5, FILIP1L, NEFL, OPTN, PEG10, KDM5B, EYA1, PCTP, NOTCH2NLA, SOBP, ROBO1, ZKSCAN7, CLEC2B, PDGFRL, NYNRIN, FAR2, ZC2HC1A, INPP4B, TRPS1, TSC22D1, PPP1R9A, HEBP2, GSTT1, LYRM9,
HDAC5, CLU, SORL1, ZCCHC24, SPATA6, ZIC1, MICAL1, QPRT, PSD3, TRAF3IP2, LXN, TGFBI, SULT1E1, EPS8, MYO18A, SLC12A8, GSE1, EMP1, CRYAB, DCLK1, COL1A2, PHLDA1, GAS7, AHNAK2, LOX,
GNAI1, HMGCS1, RBMS3, LAMC1, MYLK, SLC5A3, FAP, SASH1, NBEA, KAT6B, FAM114A1, FAM110B, MT1HL1, PPP1R26, PPFIBP1, ASNS, MANBA, NBR1, STC1, CTH, MSRB2, VLDLR, CXCL12, TENM3, RGS16,
TPCN1, PLA2G4A, ZNF804A, MT1X, PLK2, ADM, PALLD, ATP2B4, TP53I3, TPK1, CDC42EP3, DLX2, PDGFRA, FLRT1, CDH10, LRP10, NREP, TSPAN5, RHOBTB1, ARSJ, ANGPT1, COL3A1, ANXA4, SPATA20, TGFB1I1,
TFAP2B, ENC1, LIPA, GPNMB, GEM, MYLIP, ARID5B, PTX3, MARCKS, VCAM1, TM7SF2, CRABP2, KANSL1L, BGN, TCF7L1, LRRC17, HOXB2, MT1H, SLC2A14, MVP, SPATA7, MEF2C, SLC17A5, MME, PDGFRB,
TCF7L2, FOXO1, TSPAN31, CRYBG1, HEY1, SEMA3A, PTGS2, SELENBP1, MOSPD2, ANO10, INHBE, TYRP1, MXD4, SPRY1, SLC30A1, TMEM158, SNAI2, GAS2, PRPH, RPS6KA5, BBOF1, SPP1
